# BRD-A19500257_geldanamycin_MCF10A_3_h_0.04_um

Organism: Homo sapiens
Source: Harmonizome dataset LINCS L1000 CMAP Signatures of Differentially Expressed Genes for Small Molecules
Set type: small molecule perturbation
Association: gene-small molecule associations by differential expression of gene following small molecule perturbation
Measurement: gene expression by L1000 assay

Increased expression (90):
- ANXA10 (annexin A10)
- SERPINH1 (serpin family H member 1)
- STIP1 (stress induced phosphoprotein 1)
- SYT1 (synaptotagmin 1)
- CX3CR1 (C-X3-C motif chemokine receptor 1)
- TACSTD2 (tumor associated calcium signal transducer 2)
- PPP1R3C (protein phosphatase 1 regulatory subunit 3C)
- DLK1 (delta like non-canonical Notch ligand 1)
- KRT19 (keratin 19)
- MMP12 (matrix metallopeptidase 12)
- HOPX (HOP homeobox)
- HMOX1 (heme oxygenase 1)
- NPDC1 (neural proliferation, differentiation and control 1)
- FGFR3 (fibroblast growth factor receptor 3)
- ECM1 (extracellular matrix protein 1)
- 1060P11.3
- CDH11 (cadherin 11)
- SLPI (secretory leukocyte peptidase inhibitor)
- IER5 (immediate early response 5)
- HSPA6 (heat shock protein family A (Hsp70) member 6)
- HERPUD1 (homocysteine inducible ER protein with ubiquitin like domain 1)
- HSPA5 (heat shock protein family A (Hsp70) member 5)
- ATP6V0E1 (ATPase H+ transporting V0 subunit e1)
- TGFBI (transforming growth factor beta induced)
- DNAJB1 (DnaJ heat shock protein family (Hsp40) member B1)
- HSPA1A (heat shock protein family A (Hsp70) member 1A)
- MAPT (microtubule associated protein tau)
- PODXL (podocalyxin like)
- CACYBP (calcyclin binding protein)
- RGS1 (regulator of G protein signaling 1)
- IL1RN (interleukin 1 receptor antagonist)
- GRB10 (growth factor receptor bound protein 10)
- NUPR1 (nuclear protein 1, transcriptional regulator)
- LIMCH1 (LIM and calponin homology domains 1)
- GJA1 (gap junction protein alpha 1)
- CRYAB (crystallin alpha B)
- S100A7 (S100 calcium binding protein A7)
- RPS11 (ribosomal protein S11)
- RPL27A (ribosomal protein L27a)
- BAG3 (BAG cochaperone 3)
- SPINK1 (serine peptidase inhibitor Kazal type 1)
- PEG3 (paternally expressed 3)
- HSPA8 (heat shock protein family A (Hsp70) member 8)
- SPR (sepiapterin reductase)
- IKBKE (inhibitor of nuclear factor kappa B kinase subunit epsilon)
- MALT1 (MALT1 paracaspase)
- ABHD6 (abhydrolase domain containing 6, acylglycerol lipase)
- SCYL3 (SCY1 like pseudokinase 3)
- HLA-DQA1 (major histocompatibility complex, class II, DQ alpha 1)
- MAF (MAF bZIP transcription factor)
- COL9A3 (collagen type IX alpha 3 chain)
- RGCC (regulator of cell cycle)
- AEBP1 (AE binding protein 1)
- CLU (clusterin)
- HSPH1 (heat shock protein family H (Hsp110) member 1)
- PEX11A (peroxisomal biogenesis factor 11 alpha)
- NPTX2 (neuronal pentraxin 2)
- QPRT (quinolinate phosphoribosyltransferase)
- NEBL (nebulette)
- CPA3 (carboxypeptidase A3)
- P4HA2 (prolyl 4-hydroxylase subunit alpha 2)
- CLEC2B (C-type lectin domain family 2 member B)
- CTSE (cathepsin E)
- KRT7 (keratin 7)
- COL5A2 (collagen type V alpha 2 chain)
- BGN (biglycan)
- TSPAN13 (tetraspanin 13)
- VWF (von Willebrand factor)
- TMEM97 (transmembrane protein 97)
- DNAJA1 (DnaJ heat shock protein family (Hsp40) member A1)
- HSPB1 (heat shock protein family B (small) member 1)
- TGM2 (transglutaminase 2)
- PIR (pirin)
- CXCL8 (C-X-C motif chemokine ligand 8)
- TCN1 (transcobalamin 1)
- KRT13 (keratin 13)
- MLLT11 (MLLT11 transcription factor 7 cofactor)
- RPL38 (ribosomal protein L38)
- SEL1L3 (SEL1L family member 3)
- RGS5 (regulator of G protein signaling 5)
- HSP90AB1 (heat shock protein 90 alpha family class B member 1)
- HSPA2 (heat shock protein family A (Hsp70) member 2)
- NR2F6 (nuclear receptor subfamily 2 group F member 6)
- ANK3 (ankyrin 3)
- PBX1 (PBX homeobox 1)
- MSLN (mesothelin)
- BCL6 (BCL6 transcription repressor)
- IGL (immunoglobulin lambda locus)
- IGKV4-1 (immunoglobulin kappa variable 4-1)
- XIST (X inactive specific transcript)

Decreased expression (108):
- ADH1B (alcohol dehydrogenase 1B (class I), beta polypeptide)
- ADORA2B (adenosine A2b receptor)
- ADRB2 (adrenoceptor beta 2)
- AKAP12 (A-kinase anchoring protein 12)
- AOX1 (aldehyde oxidase 1)
- AP1S2 (adaptor related protein complex 1 subunit sigma 2)
- APOC1 (apolipoprotein C1)
- APOD (apolipoprotein D)
- APPL2 (adaptor protein, phosphotyrosine interacting with PH domain and leucine zipper 2)
- AREG (amphiregulin)
- BACH2 (BACH transcriptional regulator 2)
- CA1 (carbonic anhydrase 1)
- CCL5 (C-C motif chemokine ligand 5)
- CCN1 (cellular communication network factor 1)
- CCN2 (cellular communication network factor 2)
- CD24 (CD24 molecule)
- CEACAM5 (CEA cell adhesion molecule 5)
- CELF2 (CUGBP Elav-like family member 2)
- CHST2 (carbohydrate sulfotransferase 2)
- CLC (Charcot-Leyden crystal galectin)
- CNN3 (calponin 3)
- CPM (carboxypeptidase M)
- CSTA (cystatin A)
- CXCL12 (C-X-C motif chemokine ligand 12)
- CYP1A1 (cytochrome P450 family 1 subfamily A member 1)
- CYP1B1 (cytochrome P450 family 1 subfamily B member 1)
- DCLK1 (doublecortin like kinase 1)
- DDIT4 (DNA damage inducible transcript 4)
- DDX3Y (DEAD-box helicase 3 Y-linked)
- DUSP4 (dual specificity phosphatase 4)
- DUSP6 (dual specificity phosphatase 6)
- EGFR (epidermal growth factor receptor)
- EGR1 (early growth response 1)
- EGR3 (early growth response 3)
- EIF1AY (eukaryotic translation initiation factor 1A Y-linked)
- ENPP2 (ectonucleotide pyrophosphatase/phosphodiesterase 2)
- EPS8 (EGFR pathway substrate 8, signaling adaptor)
- EREG (epiregulin)
- ETS2 (ETS proto-oncogene 2, transcription factor)
- EXOSC4 (exosome component 4)
- F13A1 (coagulation factor XIII A chain)
- F2RL1 (F2R like trypsin receptor 1)
- F3 (coagulation factor III, tissue factor)
- FAM171A1 (family with sequence similarity 171 member A1)
- FRY (FRY microtubule binding protein)
- GDF15 (growth differentiation factor 15)
- GLS (glutaminase)
- GOLM1 (golgi membrane protein 1)
- H1-0 (H1.0 linker histone)
- HBD (hemoglobin subunit delta)
- HES1 (hes family bHLH transcription factor 1)
- HSD11B1 (hydroxysteroid 11-beta dehydrogenase 1)
- HSD11B2 (hydroxysteroid 11-beta dehydrogenase 2)
- IER3 (immediate early response 3)
- IGFBP6 (insulin like growth factor binding protein 6)
- KCTD12 (potassium channel tetramerization domain containing 12)
- KDM5D (lysine demethylase 5D)
- LEPR (leptin receptor)
- LTF (lactotransferrin)
- MAN1A1 (mannosidase alpha class 1A member 1)
- MCL1 (MCL1 apoptosis regulator, BCL2 family member)
- MME (membrane metalloendopeptidase)
- MT1G (metallothionein 1G)
- MT2A (metallothionein 2A)
- MYC (MYC proto-oncogene, bHLH transcription factor)
- NFIL3 (nuclear factor, interleukin 3 regulated)
- NFKBIA (NFKB inhibitor alpha)
- NR4A2 (nuclear receptor subfamily 4 group A member 2)
- NRN1 (neuritin 1)
- NT5E (5'-nucleotidase ecto)
- PEG10 (paternally expressed 10)
- PHLDA1 (pleckstrin homology like domain family A member 1)
- PHLDA2 (pleckstrin homology like domain family A member 2)
- PLA2G2A (phospholipase A2 group IIA)
- PPP3CA (protein phosphatase 3 catalytic subunit alpha)
- RAB38 (RAB38, member RAS oncogene family)
- RPS4Y1 (ribosomal protein S4 Y-linked 1)
- RRAS2 (RAS related 2)
- S100A9 (S100 calcium binding protein A9)
- SCNN1A (sodium channel epithelial 1 subunit alpha)
- SEMA6A (semaphorin 6A)
- SERPINE1 (serpin family E member 1)
- SERPINF1 (serpin family F member 1)
- SINHCAF (SIN3-HDAC complex associated factor)
- SLC26A3 (solute carrier family 26 member 3)
- SPP1 (secreted phosphoprotein 1)
- SRSF6 (serine and arginine rich splicing factor 6)
- STK39 (serine/threonine kinase 39)
- SYBU (syntabulin)
- TFF1 (trefoil factor 1)
- TFF3 (trefoil factor 3)
- THBS1 (thrombospondin 1)
- THSD7A (thrombospondin type 1 domain containing 7A)
- TIPARP (TCDD inducible poly(ADP-ribose) polymerase)
- TKT (transketolase)
- TLE1 (TLE family member 1, transcriptional corepressor)
- TMX4 (thioredoxin related transmembrane protein 4)
- TNC (tenascin C)
- TNFAIP3 (TNF alpha induced protein 3)
- TNFAIP6 (TNF alpha induced protein 6)
- TP53I3 (tumor protein p53 inducible protein 3)
- TSPAN7 (tetraspanin 7)
- TUSC3 (tumor suppressor candidate 3)
- TXNIP (thioredoxin interacting protein)
- VCAN (versican)
- WEE1 (WEE1 G2 checkpoint kinase)
- ZBTB18 (zinc finger and BTB domain containing 18)
- ZFP36L2 (ZFP36 like 2 zinc finger CCCH-type)
